Gene set: CPC008 A375 24H-vu0365114-2-10.0
Species: Homo sapiens
Database: Enrichr library LINCS L1000 Chem Pert
Set type: genes differentially expressed after treatment with a drug or compound
Resource: https://clue.io/

Up-regulated or higher (85):
- HSPA1L (heat shock protein family A (Hsp70) member 1 like)
- ING1 (inhibitor of growth family member 1)
- OLFML2B (olfactomedin like 2B)
- OTOF (otoferlin)
- NVL (nuclear VCP like)
- UGT8 (UDP glycosyltransferase 8)
- ARHGAP35 (Rho GTPase activating protein 35)
- KIF15 (kinesin family member 15)
- GAPDH (glyceraldehyde-3-phosphate dehydrogenase)
- ELF5 (E74 like ETS transcription factor 5)
- NPAS2 (neuronal PAS domain protein 2)
- PTK2B (protein tyrosine kinase 2 beta)
- TALDO1 (transaldolase 1)
- CEP104 (centrosomal protein 104)
- CD68 (CD68 molecule)
- TANC2 (tetratricopeptide repeat, ankyrin repeat and coiled-coil containing 2)
- ITGB2 (integrin subunit beta 2)
- DIPK2B (divergent protein kinase domain 2B)
- ACSF2 (acyl-CoA synthetase family member 2)
- ISYNA1 (inositol-3-phosphate synthase 1)
- ZNF33B (zinc finger protein 33B)
- TGM2 (transglutaminase 2)
- PRMT2IP (PRMT2 interacting protein)
- ULK2 (unc-51 like autophagy activating kinase 2)
- CYP1A2 (cytochrome P450 family 1 subfamily A member 2)
- HTR3A (5-hydroxytryptamine receptor 3A)
- SLC27A3 (solute carrier family 27 member 3)
- PPP1R26 (protein phosphatase 1 regulatory subunit 26)
- MSX1 (msh homeobox 1)
- ASMT (acetylserotonin O-methyltransferase)
- IL13RA1 (interleukin 13 receptor subunit alpha 1)
- CACNG5 (calcium voltage-gated channel auxiliary subunit gamma 5)
- CFLAR (CASP8 and FADD like apoptosis regulator)
- AASS (aminoadipate-semialdehyde synthase)
- DR1 (down-regulator of transcription 1)
- INF2 (inverted formin 2)
- VIPAS39 (VPS33B interacting protein, apical-basolateral polarity regulator, spe-39 homolog)
- MBNL1 (muscleblind like splicing regulator 1)
- KCNJ12 (potassium inwardly rectifying channel subfamily J member 12)
- SLC29A1 (solute carrier family 29 member 1 (Augustine blood group))
- SHTN1 (shootin 1)
- PRDM5 (PR/SET domain 5)
- TJAP1 (tight junction associated protein 1)
- KAT7 (lysine acetyltransferase 7)
- CACNG4 (calcium voltage-gated channel auxiliary subunit gamma 4)
- RFC5 (replication factor C subunit 5)
- IGLV6-57 (immunoglobulin lambda variable 6-57)
- BAZ2A (bromodomain adjacent to zinc finger domain 2A)
- TSR3 (TSR3 ribosome maturation factor)
- PATJ (PATJ crumbs cell polarity complex component)
- KCNN4 (potassium calcium-activated channel subfamily N member 4)
- PRPF18 (pre-mRNA processing factor 18)
- ITFG2 (integrin alpha FG-GAP repeat containing 2)
- BNIP3 (BCL2 interacting protein 3)
- ARHGEF10 (Rho guanine nucleotide exchange factor 10)
- COPZ2 (coat protein complex I subunit zeta 2)
- C1orf56 (chromosome 1 open reading frame 56)
- APEH (acylaminoacyl-peptide hydrolase)
- KERA (keratocan)
- HOMER2 (homer scaffold protein 2)
- STUM (stum, mechanosensory transduction mediator homolog)
- ITGA4 (integrin subunit alpha 4)
- ST8SIA2 (ST8 alpha-N-acetyl-neuraminide alpha-2,8-sialyltransferase 2)
- PLSCR2 (phospholipid scramblase 2)
- PPP6R1 (protein phosphatase 6 regulatory subunit 1)
- TBC1D1 (TBC1 domain family member 1)
- KDM4A (lysine demethylase 4A)
- ANKRA2 (ankyrin repeat family A member 2)
- LOX (lysyl oxidase)
- ARHGAP19 (Rho GTPase activating protein 19)
- GNL3L (G protein nucleolar 3 like)
- ASAP2 (ArfGAP with SH3 domain, ankyrin repeat and PH domain 2)
- ANGEL2 (angel homolog 2)
- RABGAP1 (RAB GTPase activating protein 1)
- KIRREL1 (kirre like nephrin family adhesion molecule 1)
- UMPS (uridine monophosphate synthetase)
- COIL (coilin)
- ADAMTS8 (ADAM metallopeptidase with thrombospondin type 1 motif 8)
- MACF1 (microtubule actin crosslinking factor 1)
- CA12 (carbonic anhydrase 12)
- DECR2 (2,4-dienoyl-CoA reductase 2)
- ITGA2B (integrin subunit alpha 2b)
- IFNGR1 (interferon gamma receptor 1)
- ASAH1 (N-acylsphingosine amidohydrolase 1)
- IMPG1 (interphotoreceptor matrix proteoglycan 1)

Down-regulated or lower (155):
AASDHPPT, ABCG1, ABR, ACAT2, ACTB, ACTC1, ACTG1, ADAM5, ADCY2, ADGRE5, ADM, ADSS2, AGL, AKTIP, ALOXE3, ALPK1, ANXA2P1, ANXA2P2, ANXA7, ARHGAP25, ARMH3, ASB1, ASPH, ASPM, ATIC,
ATP2B1, ATP5MJ, AUP1, B4GALT3, BBIP1, BCAT1, BDH2, BECN1, BLCAP, BLK, BRIX1, C2CD2, CACNB1, CAPRIN1, CAPRIN2, CASKIN2, CCDC33, CCDC40, CCHCR1, CCL5, CCND3, CCNL1, CCPG1, CCT7, CES3,
CGGBP1, CGREF1, CISD1, CLCN6, CNOT6, CNTLN, COASY, COL8A1, COLGALT2, COPE, COPS8, CORO1A, CPNE6, CRADD, CREBBP, CRIPT, CTNNA1, CYB5B, DCAF15, DCPS, DDR2, DDX3X, DENR, DHRS2, DIAPH1,
DKFZP547G183, DLK2, DNAJB4, DNPH1, DPY19L2P2, DSCR4, DUSP3, DUSP4, DYNLL1, E2F2, E2F4, EAF2, EBP, EHMT1, ELAVL1, EPHA3, ERAP1, ESS2, EWSR1, EXTL1, FAM131B, FERMT2, FEZ2, FGF18, FLOT1,
FST, FXYD5, GAPDH, GAR1, GATA4, GDF2, GFI1B, GMIP, GRIN1, GYPA, HARS1, HFE, HLA-DPA1, HMGCS1, HNRNPH2, IL1B, INPP1, ITGB4, KHDC4, LIN7A, LSR, MAPKAPK5, MELK, METRN, MMP1,
MRPS16, MTCL1, MYL9, NALF2, OGFOD3, OXA1L, PGRMC1, PIK3C2B, PIN1, PRB1, PRKAR1B, PSME2, PYGL, RAB11FIP2, RAB4A, RBM15B, RECK, RRP12, SMARCA4, SMIM7, SOX11, TFDP1, TM9SF3, TMCO1, TMEM109,
TP53BP1, TPD52L2, TRAPPC11, ZDHHC6, ZNF586
